Organism: Homo sapiens
Source: Harmonizome dataset CMAP Signatures of Differentially Expressed Genes for Small Molecules
Set type: small molecule perturbation
Association: gene-small molecule associations by differential expression of gene following small molecule perturbation
Measurement: gene expression by microarray

Increased expression (100):
- AQP3 (aquaporin 3 (Gill blood group))
- ADD3 (adducin 3)
- NPAT (nuclear protein, coactivator of histone transcription)
- TGM3 (transglutaminase 3)
- RAB28 (RAB28, member RAS oncogene family)
- SLC26A2 (solute carrier family 26 member 2)
- RNFT2 (ring finger protein, transmembrane 2)
- STK17A (serine/threonine kinase 17a)
- GPRC5B (G protein-coupled receptor class C group 5 member B)
- NME5 (NME/NM23 family member 5)
- SERPINB9 (serpin family B member 9)
- CYP46A1 (cytochrome P450 family 46 subfamily A member 1)
- MAPRE3 (microtubule associated protein RP/EB family member 3)
- VIPR1 (vasoactive intestinal peptide receptor 1)
- ACSBG1 (acyl-CoA synthetase bubblegum family member 1)
- DBP (D-box binding PAR bZIP transcription factor)
- WDR47 (WD repeat domain 47)
- LINC00339 (long independently transcribed non-coding RNA 339)
- PPARD (peroxisome proliferator activated receptor delta)
- SERPINI1 (serpin family I member 1)
- ZNF821 (zinc finger protein 821)
- ENG (endoglin)
- CORO1A (coronin 1A)
- RNFT1 (ring finger protein, transmembrane 1)
- AHR (aryl hydrocarbon receptor)
- SERINC5 (serine incorporator 5)
- PLCD1 (phospholipase C delta 1)
- CHAC1 (ChaC glutathione specific gamma-glutamylcyclotransferase 1)
- SERHL2 (serine hydrolase like 2)
- HSD17B11 (hydroxysteroid 17-beta dehydrogenase 11)
- CDKN2D (cyclin dependent kinase inhibitor 2D)
- H1-0 (H1.0 linker histone)
- KIF5C (kinesin family member 5C)
- FYN (FYN proto-oncogene, Src family tyrosine kinase)
- PKNOX2 (PBX/knotted 1 homeobox 2)
- PTGDS (prostaglandin D2 synthase)
- AHNAK2 (AHNAK nucleoprotein 2)
- ULBP2 (UL16 binding protein 2)
- OR7E156P (olfactory receptor family 7 subfamily E member 156 pseudogene)
- TRIM23 (tripartite motif containing 23)
- SAT1 (spermidine/spermine N1-acetyltransferase 1)
- LUZP1 (leucine zipper protein 1)
- RTN2 (reticulon 2)
- RAB40B (RAB40B, member RAS oncogene family)
- EHD1 (EH domain containing 1)
- CAVIN1 (caveolae associated protein 1)
- CHST12 (carbohydrate sulfotransferase 12)
- NARF (nuclear prelamin A recognition factor)
- DENND3 (DENN domain containing 3)
- SH3GL3 (SH3 domain containing GRB2 like 3, endophilin A3)
- KLHL25 (kelch like family member 25)
- ARMCX2 (armadillo repeat containing X-linked 2)
- ADM (adrenomedullin)
- ZDHHC11 (zDHHC palmitoyltransferase 11)
- MAP1LC3B (microtubule associated protein 1 light chain 3 beta)
- SNAI1 (snail family transcriptional repressor 1)
- ZCCHC24 (zinc finger CCHC-type containing 24)
- CHMP1B (charged multivesicular body protein 1B)
- VRK3 (VRK serine/threonine kinase 3)
- ATOSB (atos homolog B)
- BAIAP3 (BAI1 associated protein 3)
- EPOR (erythropoietin receptor)
- GM2A (ganglioside GM2 activator)
- EFNB3 (ephrin B3)
- MMD (monocyte to macrophage differentiation associated)
- CLGN (calmegin)
- NES (nestin)
- VCL (vinculin)
- CHKA (choline kinase alpha)
- TNFSF9 (TNF superfamily member 9)
- GLRX (glutaredoxin)
- UNC119 (unc-119 lipid binding chaperone)
- DUS2 (dihydrouridine synthase 2)
- CDH17 (cadherin 17)
- FSCN1 (fascin actin-bundling protein 1)
- GLG1 (golgi glycoprotein 1)
- PLPPR2 (phospholipid phosphatase related 2)
- DNAJC12 (DnaJ heat shock protein family (Hsp40) member C12)
- LGALS1 (galectin 1)
- HLA-E (major histocompatibility complex, class I, E)
- PDE6D (phosphodiesterase 6D)
- AAMDC (adipogenesis associated Mth938 domain containing)
- SFXN3 (sideroflexin 3)
- GSK3A (glycogen synthase kinase 3 alpha)
- GCHFR (GTP cyclohydrolase I feedback regulator)
- SLC36A1 (solute carrier family 36 member 1)
- WASHC4 (WASH complex subunit 4)
- ABHD3 (abhydrolase domain containing 3, phospholipase)
- DHRS2 (dehydrogenase/reductase 2)
- DEGS1 (delta 4-desaturase, sphingolipid 1)
- MCOLN1 (mucolipin TRP cation channel 1)
- MAN1C1 (mannosidase alpha class 1C member 1)
- SLC8B1 (solute carrier family 8 member B1)
- MLF1 (myeloid leukemia factor 1)
- DOK4 (docking protein 4)
- GRK5 (G protein-coupled receptor kinase 5)
- TRAPPC14 (trafficking protein particle complex subunit 14)
- FOXO1 (forkhead box O1)
- KATNB1 (katanin regulatory subunit B1)
- FAM110B (family with sequence similarity 110 member B)

Decreased expression (99):
- ACIN1 (apoptotic chromatin condensation inducer 1)
- ACKR3 (atypical chemokine receptor 3)
- ADNP (activity dependent neuroprotector homeobox)
- ALDH1A3 (aldehyde dehydrogenase 1 family member A3)
- ALX1 (ALX homeobox 1)
- AMT (aminomethyltransferase)
- ARNT2 (aryl hydrocarbon receptor nuclear translocator 2)
- ASPSCR1 (ASPSCR1 tether for SLC2A4, UBX domain containing)
- ATP9A (ATPase phospholipid transporting 9A)
- BRAF (B-Raf proto-oncogene, serine/threonine kinase)
- BTBD2 (BTB domain containing 2)
- CALHM2 (calcium homeostasis modulator family member 2)
- CAPN15 (calpain 15)
- CBFA2T3 (CBFA2/RUNX1 partner transcriptional co-repressor 3)
- CBR3 (carbonyl reductase 3)
- CCND1 (cyclin D1)
- CCNK (cyclin K)
- CTCF (CCCTC-binding factor)
- CUL1 (cullin 1)
- DENND2D (DENN domain containing 2D)
- DKK1 (dickkopf Wnt signaling pathway inhibitor 1)
- EFNA1 (ephrin A1)
- ELP3 (elongator acetyltransferase complex subunit 3)
- ERO1A (endoplasmic reticulum oxidoreductase 1 alpha)
- ESRP2 (epithelial splicing regulatory protein 2)
- FAM110D (family with sequence similarity 110 member D)
- FJX1 (four-jointed box kinase 1)
- FLJ11710
- FOXRED2 (FAD dependent oxidoreductase domain containing 2)
- FUZ (fuzzy planar cell polarity protein)
- GALNT14 (polypeptide N-acetylgalactosaminyltransferase 14)
- GATA3 (GATA binding protein 3)
- GMEB1 (glucocorticoid modulatory element binding protein 1)
- GMIP (GEM interacting protein)
- GPRC5C (G protein-coupled receptor class C group 5 member C)
- HBD (hemoglobin subunit delta)
- HIRIP3 (HIRA interacting protein 3)
- HIVEP1 (HIVEP zinc finger 1)
- INHBB (inhibin subunit beta B)
- INPP5E (inositol polyphosphate-5-phosphatase E)
- IRS1 (insulin receptor substrate 1)
- IRS4 (insulin receptor substrate 4)
- IRX4 (iroquois homeobox 4)
- IRX5 (iroquois homeobox 5)
- KEAP1 (kelch like ECH associated protein 1)
- LCN2 (lipocalin 2)
- LIAS (lipoic acid synthetase)
- LRFN4 (leucine rich repeat and fibronectin type III domain containing 4)
- MEPE (matrix extracellular phosphoglycoprotein)
- METTL8 (methyltransferase 8, tRNA N3-cytidine)
- MMACHC (metabolism of cobalamin associated C)
- MSL1 (MSL complex subunit 1)
- MYC (MYC proto-oncogene, bHLH transcription factor)
- MYL3 (myosin light chain 3)
- NCKAP1L (NCK associated protein 1 like)
- NFKBIA (NFKB inhibitor alpha)
- NR2F2 (nuclear receptor subfamily 2 group F member 2)
- NRIP1 (nuclear receptor interacting protein 1)
- NUDT15 (nudix hydrolase 15)
- P3H4 (prolyl 3-hydroxylase family member 4 (inactive))
- PHOX2A (paired like homeobox 2A)
- POGK (pogo transposable element derived with KRAB domain)
- POP1 (POP1 ribonuclease P/MRP subunit)
- PPCDC (phosphopantothenoylcysteine decarboxylase)
- PRCC (proline rich mitotic checkpoint control factor)
- RASGRP1 (RAS guanyl releasing protein 1)
- SEMA4C (semaphorin 4C)
- SERPINH1 (serpin family H member 1)
- SETD1B (SET domain containing 1B, histone lysine methyltransferase)
- SLC39A7 (solute carrier family 39 member 7)
- SLC4A2 (solute carrier family 4 member 2)
- SLC66A3 (solute carrier family 66 member 3)
- SLC6A14 (solute carrier family 6 member 14)
- SMPD2 (sphingomyelin phosphodiesterase 2)
- SMYD5 (SMYD family member 5)
- SNRNP35 (small nuclear ribonucleoprotein U11/U12 subunit 35)
- SREK1 (splicing regulatory glutamic acid and lysine rich protein 1)
- ST6GALNAC2 (ST6 N-acetylgalactosaminide alpha-2,6-sialyltransferase 2)
- STAG1 (STAG1 cohesin complex component)
- TGFBRAP1 (transforming growth factor beta receptor associated protein 1)
- TMED1 (transmembrane p24 trafficking protein 1)
- TNFSF13 (TNF superfamily member 13)
- TRIB3 (tribbles pseudokinase 3)
- TRIM8 (tripartite motif containing 8)
- TSEN2 (tRNA splicing endonuclease subunit 2)
- TSKU (tsukushi, small leucine rich proteoglycan)
- TWNK (twinkle mtDNA helicase)
- UBQLN4 (ubiquilin 4)
- UBTF (upstream binding transcription factor)
- URGCP (upregulator of cell proliferation)
- WARS2 (tryptophanyl tRNA synthetase 2, mitochondrial)
- XBP1 (X-box binding protein 1)
- YAP1 (Yes1 associated transcriptional regulator)
- YJU2 (YJU2 splicing factor homolog)
- ZBED5 (zinc finger BED-type containing 5)
- ZHX2 (zinc fingers and homeoboxes 2)
- ZIC1 (Zic family zinc finger 1)
- ZMIZ1 (zinc finger MIZ-type containing 1)
- ZNF276 (zinc finger protein 276)

Gene list: trichostatin A-331
